Organism: Homo sapiens
Source: Enrichr library LINCS L1000 Chem Pert
Set type: genes differentially expressed after treatment with a drug or compound
Resource: https://clue.io/

Up-regulated or higher (125):
ABCF1, ABCF2, ABI2, ACSBG1, ADCY2, AKR1B1, ALDH1L1, ALG12, AMDHD2, ANK2, ANXA11, APOE, APOO, AQP1, ARHGAP28, ARHGAP35, ARRB2, ASAP2, ATP1A1, ATP2C1, ATP6V0B, ATRX, B9D2, BCR, BNIP3,
BRD4, C11orf71, CA14, CACYBP, CAP2, CAPN10, CARMIL1, CASP1, CCDC15, CCDC30, CCDC59, CCND2, CCR9, CDK10, CEP104, CEP57, CEP72, CEP83, CEP85, CETN2, CHD8, CHMP1B, CLDN7, COL1A1, CXCL6,
CYP3A7, CYTH1, DBH, DDX28, EAPP, ECEL1, EED, ELAVL1, ELF5, FAM50A, FKBP15, FOXC2, FOXO1, GALK1, GDI2, GNL3L, HACL2, HDAC6, HEMK1, HLA-DMA, HMGA2, HOMER2, HSPB1, HTR2C, HTR3A,
IER3IP1, IKBKE, INF2, ING1, JPT2, KCTD5, KHDRBS3, KIF2C, LAP3, LIN7A, LINC01565, MAGOHB, MAOB, MAP1A, MAP4K5, MOCS2, MRPL11, MVB12B, NPC1, NPR1, NTRK2, NUSAP1, PAWR, PEA15, PHKB,
PIK3R4, POLE2, PPIL2, PPP1R7, PRCP, PRY, PSD4, PSPH, PTPN1, RAD50, RAE1, RC3H2, SH3BP5, SLC5A6, SSBP2, SYK, TAF1A, TBC1D1, TNPO2, UTP25, XBP1, XK, ZNF821, ZNF83, ZNF862

Down-regulated or lower (119):
- COX7B (cytochrome c oxidase subunit 7B)
- ACOX1 (acyl-CoA oxidase 1)
- ATP2A2 (ATPase sarcoplasmic/endoplasmic reticulum Ca2+ transporting 2)
- ZNF79 (zinc finger protein 79)
- FASTKD5 (FASTK mitochondrial RNA regulator 5)
- ADGRB3 (adhesion G protein-coupled receptor B3)
- AKAP9 (A-kinase anchoring protein 9)
- COX7A2 (cytochrome c oxidase subunit 7A2)
- ATF7IP (activating transcription factor 7 interacting protein)
- CDC14B (cell division cycle 14B)
- APPBP2 (amyloid beta precursor protein binding protein 2)
- ZNHIT6 (zinc finger HIT-type containing 6)
- BMAL1 (basic helix-loop-helix ARNT like 1)
- PCM1 (pericentriolar material 1)
- AVIL (advillin)
- TMEM230 (transmembrane protein 230)
- MISP (mitotic spindle positioning)
- PDS5A (PDS5 cohesin associated factor A)
- PTK2B (protein tyrosine kinase 2 beta)
- LAMA3 (laminin subunit alpha 3)
- PROS1 (protein S)
- MEAK7 (MTOR associated protein MEAK7)
- CD47 (CD47 molecule)
- ACO2 (aconitase 2)
- DPY19L2P2 (DPY19L2 pseudogene 2)
- RAB11B (RAB11B, member RAS oncogene family)
- CD81 (CD81 molecule)
- CCDC7 (coiled-coil domain containing 7)
- NOLC1 (nucleolar and coiled-body phosphoprotein 1)
- RETREG2 (reticulophagy regulator family member 2)
- APOOL (apolipoprotein O like)
- ARPP19 (cAMP regulated phosphoprotein 19)
- ABL1 (ABL proto-oncogene 1, non-receptor tyrosine kinase)
- CAT (catalase)
- ZNHIT2 (zinc finger HIT-type containing 2)
- NOP16 (NOP16 nucleolar protein)
- NOC2L (NOC2 like nucleolar associated transcriptional repressor)
- GTF2E2 (general transcription factor IIE subunit 2)
- BNC2 (basonuclin zinc finger protein 2)
- KNOP1 (lysine rich nucleolar protein 1)
- ADAM20 (ADAM metallopeptidase domain 20)
- ARMH3 (armadillo like helical domain containing 3)
- CYP2A7P1 (cytochrome P450 family 2 subfamily A member 7 pseudogene 1)
- CD4 (CD4 molecule)
- CDK2AP1 (cyclin dependent kinase 2 associated protein 1)
- CLN3 (CLN3 lysosomal/endosomal transmembrane protein, battenin)
- UTP25 (UTP25 small subunit processome component)
- HSPA1A (heat shock protein family A (Hsp70) member 1A)
- CRKL (CRK like proto-oncogene, adaptor protein)
- KCND3 (potassium voltage-gated channel subfamily D member 3)
- ZNHIT3 (zinc finger HIT-type containing 3)
- ERGIC3 (ERGIC and golgi 3)
- CLEC1B (C-type lectin domain family 1 member B)
- GRM1 (glutamate metabotropic receptor 1)
- LYRM1 (LYR motif containing 1)
- HPCAL4 (hippocalcin like 4)
- CD40 (CD40 molecule)
- BAIAP3 (BAI1 associated protein 3)
- COPS8 (COP9 signalosome subunit 8)
- TMEM97 (transmembrane protein 97)
- APMAP (adipocyte plasma membrane associated protein)
- CDH6 (cadherin 6)
- CDC45 (cell division cycle 45)
- TRIM2 (tripartite motif containing 2)
- CASKIN2 (CASK interacting protein 2)
- TIPARP (TCDD inducible poly(ADP-ribose) polymerase)
- CNPY2 (canopy FGF signaling regulator 2)
- ZNF783 (zinc finger protein 783)
- FEZ2 (fasciculation and elongation protein zeta 2)
- COPS7B (COP9 signalosome subunit 7B)
- DOCK6 (dedicator of cytokinesis 6)
- FLJ11292
- MAPK13 (mitogen-activated protein kinase 13)
- EIF3A (eukaryotic translation initiation factor 3 subunit A)
- GFPT1 (glutamine--fructose-6-phosphate transaminase 1)
- RPAP1 (RNA polymerase II associated protein 1)
- ITGA2 (integrin subunit alpha 2)
- LOC100170939
- HSPH1 (heat shock protein family H (Hsp110) member 1)
- ALDOA (aldolase, fructose-bisphosphate A)
- CAPRIN1 (cell cycle associated protein 1)
- NUP62 (nucleoporin 62)
- TES (testin LIM domain protein)
- IGSF3 (immunoglobulin superfamily member 3)
- BBIP1 (BBSome interacting protein 1)
- DNPH1 (2'-deoxynucleoside 5'-phosphate N-hydrolase 1)
- EP300 (EP300 lysine acetyltransferase)
- FASTKD2 (FASTK mitochondrial RNA regulator 2)
- METTL4 (methyltransferase 4, N6-adenosine)
- DHRS2 (dehydrogenase/reductase 2)
- ANKRA2 (ankyrin repeat family A member 2)
- IGHA1 (immunoglobulin heavy constant alpha 1)
- CEP135 (centrosomal protein 135)
- ANKRD12 (ankyrin repeat domain 12)
- HLA-DRA (major histocompatibility complex, class II, DR alpha)
- ALDH9A1 (aldehyde dehydrogenase 9 family member A1)
- DRD1 (dopamine receptor D1)
- FGFR2 (fibroblast growth factor receptor 2)
- CRB1 (crumbs cell polarity complex component 1)
- PEX11A (peroxisomal biogenesis factor 11 alpha)
- ARFGAP1 (ARF GTPase activating protein 1)
- SYNRG (synergin gamma)
- CYP2D6 (cytochrome P450 family 2 subfamily D member 6 (gene/pseudogene))
- MELK (maternal embryonic leucine zipper kinase)
- H2BC8 (H2B clustered histone 8)
- FAM120A (family with sequence similarity 120 member A)
- FAP (fibroblast activation protein alpha)
- NRP2 (neuropilin 2)
- CD320 (CD320 molecule)
- CYREN (cell cycle regulator of NHEJ)
- PRDM14 (PR/SET domain 14)
- ICAM3 (intercellular adhesion molecule 3)
- CHD3 (chromodomain helicase DNA binding protein 3)
- MROH9 (maestro heat like repeat family member 9)
- FUT6 (fucosyltransferase 6)
- AGFG2 (ArfGAP with FG repeats 2)
- ENPP1 (ectonucleotide pyrophosphatase/phosphodiesterase 1)
- GNG5 (G protein subunit gamma 5)
- ATF4 (activating transcription factor 4)

Set: CPC005 A549 24H-helveticoside-10.0
